Organism: Homo sapiens
Source: CM4AI KOLF21J CRISPRi Gene Perturbation Atlas, Harmonizome

Up-regulated genes (278):
GPR150, ALX4, PLK5, AVPR2, PCYT2, C10orf105, IST1, TFF2, PAGE4, SBSPON, FAM111A, XYLT2, PRDM1, TNFRSF1B, NLGN1, CRACDL, CATSPERH, PTGR3, SYNGAP1, BTNL8, ACOT1, EXOC3L1, ZSCAN26, PNKP, FPR3,
TEX48, BOLL, SVOP, IPMK, LKAAEAR1, TBX15, HPR, IL1R1, GPR12, SPATA3, LY6G6D, JAML, CBY3, PLCD4, OASL, NCR3, REM2, C1orf105, RAB7B, CFAP276, NR1I3, GDF11, EWSR1, GGT5, CYP2E1,
LRRC47, ORAI2, MARCHF10, CAMK2B, KRT80, DEGS2, BICC1, SLC35A1, ASB14, SETBP1, PIK3C2G, HHEX, SERPINB8, GOLGA8T, SHOX, SPEM2, AKR1C2, LOXHD1, BRDT, CNTF, CHD8, FOXG1, TGM6, PTGDR2, SLC5A11,
LRRC46, ARSH, ZNF704, BHLHA9, LAMP3, ZPBP, TBC1D22B, A1CF, HMOX2, HINT1, SIGLEC15, KIF19, ABHD15, IZUMO1, CHRNA6, PCSK4, SLC9A2, PNPLA1, MYO19, CD300LF, BEST3, SLC37A2, ZNF174, LOC112694756, PNLDC1,
ZNF316, RSPH4A, FNDC9, ROS1, MESP1, PKHD1L1, MRPS35, SLC34A1, TMEM121, FBXO46, TRIM73, CFAP157, KIF4B, ITSN2, CDC20B, MID2, RELN, POU4F1, GPBAR1, WDR87, FARSB, CD68, ZFP92, FXYD3, MMP19,
PPP1R3C, ASPA, PNMA8B, CPNE5, SH2D3C, GDF6, FSTL3, MAJIN, KPNA7, UTS2B, COX8C, RBBP8NL, KLHL31, DMTN, ZBTB16, REC114, OOSP1, PANO1, PADI6, SEL1L2, SERPINA11, ZNF593OS, EPPIN, LOC124903233, SSTR2,
MS4A4E, PERM1, ZNF644, IRGM, CBX8, IGFL3, RGS11, LAMP5, PAX9, APC2, NTSR1, IL12RB1, SUN3, CCN3, DGAT2L6, ANKFN1, GNAQ, STMN4, MTMR11, NUGGC, TNFRSF6B, CCDC185, DTHD1, PEAR1, HYKK,
TMED8, C8orf74, ITGB5, SPATA32, TAF9B, NPAS4, CELF6, TM4SF4, NKD2, GNG13, MLC1, SLC14A2, C1QL3, SERPINB11, ZNF177, LCT, SFTPD, RNF103, TNFSF18, S100A3, RTL5, CES3, CX3CL1, TMC8, CIMIP4,
MC4R, PKD1L1, TPSD1, SBSN, LGALS2, TMEM80, MYEOV, NOL3, CEBPA, LYST, NCAPH2, FKBP1C, SLC30A4, ZNF366, ODAD1, TMC2, DAO, PRKG1, CTRB1, MYCT1, A3GALT2, ABCC11, SH2D4B, CLIC5, RLN2,
LAIR1, GFY, CFAP141, LRRC3C, TPBGL, GALR3, NOS3, ANKRD28, FABP1, TPD52L1, CPA3, OSTF1, SMN2, TRANK1, MYOCOS, BDKRB2, SYCP3, SMIM45, GJA5, F2RL3, KCNJ9, CD8A, EXOC5, PLK2, CELA1,
LCN1, ASPG, IL18R1, GBA3, DOCK3, AMDHD1, ANKRD63, IL31RA, ADGRG3, EBF3, KLK12, NOX1, ZNF573, GLOD5, LGALS14, TTLL13, AKAIN1, CXCL13, POSTN, ARMCX5-GPRASP2, FGD5, MEI1, C20orf203, BCO1, HNF4A,
MRNIP, SCG2, CCNO

Silenced gene: MED12
